Organism: Homo sapiens
Source: Harmonizome dataset CMAP Signatures of Differentially Expressed Genes for Small Molecules
Set type: small molecule perturbation
Association: gene-small molecule associations by differential expression of gene following small molecule perturbation
Measurement: gene expression by microarray

Increased expression (99):
- ICOSLG (inducible T cell costimulator ligand)
- NPY6RP (neuropeptide Y receptor Y6, pseudogene)
- EPHB2 (EPH receptor B2)
- CNPPD1 (cyclin Pas1/PHO80 domain containing 1)
- RPS6KB1 (ribosomal protein S6 kinase B1)
- TAFAZZIN (tafazzin, phospholipid-lysophospholipid transacylase)
- NDRG1 (N-myc downstream regulated 1)
- SYMPK (symplekin scaffold protein)
- SYNJ2 (synaptojanin 2)
- RUNX1 (RUNX family transcription factor 1)
- NOTCH2 (notch receptor 2)
- IGF1 (insulin like growth factor 1)
- DTNA (dystrobrevin alpha)
- CELSR2 (cadherin EGF LAG seven-pass G-type receptor 2)
- WEE1 (WEE1 G2 checkpoint kinase)
- PDLIM7 (PDZ and LIM domain 7)
- MYRF (myelin regulatory factor)
- TLE2 (TLE family member 2, transcriptional corepressor)
- BRF2 (BRF2 general transcription factor IIIB subunit)
- PCYT2 (phosphate cytidylyltransferase 2, ethanolamine)
- GSTA3 (glutathione S-transferase alpha 3)
- PROSER1 (proline and serine rich 1)
- CCT6B (chaperonin containing TCP1 subunit 6B)
- SPTBN5 (spectrin beta, non-erythrocytic 5)
- STARD3 (StAR related lipid transfer domain containing 3)
- PLCD1 (phospholipase C delta 1)
- MOBP (myelin associated oligodendrocyte basic protein)
- PTPRR (protein tyrosine phosphatase receptor type R)
- MXD4 (MAX dimerization protein 4)
- OSMR (oncostatin M receptor)
- PATJ (PATJ crumbs cell polarity complex component)
- SARM1 (sterile alpha and TIR motif containing 1)
- DST (dystonin)
- SOS2 (SOS Ras/Rho guanine nucleotide exchange factor 2)
- PASK (PAS domain containing serine/threonine kinase)
- DDIT3 (DNA damage inducible transcript 3)
- LPAR6 (lysophosphatidic acid receptor 6)
- CYP3A4 (cytochrome P450 family 3 subfamily A member 4)
- DLC1 (DLC1 Rho GTPase activating protein)
- DNAJB9 (DnaJ heat shock protein family (Hsp40) member B9)
- CTSF (cathepsin F)
- PPP4R4 (protein phosphatase 4 regulatory subunit 4)
- PHF1 (PHD finger protein 1)
- SCAMP1 (secretory carrier membrane protein 1)
- NF2 (NF2, moesin-ezrin-radixin like (MERLIN) tumor suppressor)
- NOS1AP (nitric oxide synthase 1 adaptor protein)
- CNGA1 (cyclic nucleotide gated channel subunit alpha 1)
- CCL27 (C-C motif chemokine ligand 27)
- ZNF334 (zinc finger protein 334)
- MANBA (mannosidase beta)
- SLC25A21 (solute carrier family 25 member 21)
- FBXO40 (F-box protein 40)
- CYP2A6 (cytochrome P450 family 2 subfamily A member 6)
- TRIB3 (tribbles pseudokinase 3)
- TRIM2 (tripartite motif containing 2)
- ALX4 (ALX homeobox 4)
- AKR1C2 (aldo-keto reductase family 1 member C2)
- RPL10 (ribosomal protein L10)
- NOTCH4 (notch receptor 4)
- RBFOX1 (RNA binding fox-1 homolog 1)
- PRAMEF11 (PRAME family member 11)
- RAB29 (RAB29, member RAS oncogene family)
- MAK (male germ cell associated kinase)
- GPR37 (G protein-coupled receptor 37)
- WIZ (WIZ zinc finger)
- ERC1 (ELKS/RAB6-interacting/CAST family member 1)
- RAPGEF2 (Rap guanine nucleotide exchange factor 2)
- GGA2 (golgi associated, gamma adaptin ear containing, ARF binding protein 2)
- CCDC71 (coiled-coil domain containing 71)
- STAM2 (signal transducing adaptor molecule 2)
- CYLC1 (cylicin 1)
- TENM1 (teneurin transmembrane protein 1)
- IL11 (interleukin 11)
- SLC7A11 (solute carrier family 7 member 11)
- PDE10A (phosphodiesterase 10A)
- ELF3 (E74 like ETS transcription factor 3)
- GAN (gigaxonin)
- ARTN (artemin)
- RASA2 (RAS p21 protein activator 2)
- ARC (activity regulated cytoskeleton associated protein)
- IGHM (immunoglobulin heavy constant mu)
- TMT1A (thiol methyltransferase 1A)
- NOX1 (NADPH oxidase 1)
- TSPOAP1 (TSPO associated protein 1)
- BAHCC1 (BAH domain and coiled-coil containing 1)
- CLN8 (CLN8 transmembrane ER and ERGIC protein)
- STAC (SH3 and cysteine rich domain)
- NIPAL2 (NIPA like domain containing 2)
- HDAC5 (histone deacetylase 5)
- ZNF227 (zinc finger protein 227)
- CACTIN (cactin, spliceosome C complex subunit)
- DDO (D-aspartate oxidase)
- AKAP7 (A-kinase anchoring protein 7)
- CDC14B (cell division cycle 14B)
- KYNU (kynureninase)
- RTEL1 (regulator of telomere elongation helicase 1)
- UTRN (utrophin)
- APOC4 (apolipoprotein C4)
- ZBTB20 (zinc finger and BTB domain containing 20)

Decreased expression (97):
POGLUT2, FANCE, IPPK, SNORA21, CTSK, FAAP24, SMYD3, SRBD1, CENPT, C5, ZFHX3, CDADC1, AKR1B1, TLN1, RANBP17, SHROOM2, FOXK2, TUT1, DDX6, PRSS22, GRWD1, ZNF592, ALPK1, GNG4, USP6NL,
TMEM184C, SLC22A5, PHKG2, STAG3L4, MCTP2, IRAK4, EEF2KMT, GPATCH3, ZNF671, KIAA1549L, GNA13, CSGALNACT1, ZNF276, HIRA, P2RY2, ERMAP, ATP7B, SPEG, HPS6, NUBP2, TFPT, ACADSB, HAMP, KCTD7, RAB17,
ZNF816, ARHGAP10, TRPC4AP, NAG18, SGTA, H3C8, CEP85, DNAAF11, PLEKHA2, LPAR3, TPCN1, USP18, KLHL3, SCRN3, ZBED1, IFNA14, INF2, SHPK, RASSF8, DEAF1, AXIN1, CIAO3, ZNF551, PELI1, SERPINB2,
CNTNAP3B, PALMD, TGFBR3, PKN1, PRPH, ALG12, RPL10L, CDCA3, ACIN1, PECR, PLAC8, TRDMT1, HLX, EVPL, CAPN15, CDON, TNKS2, POLM, NID2, RAB3IL1, PMCHL1, RNF121

Gene set: ivermectin-5853
